# CPC006 HA1E 6H-geldanamycin-10.0

Organism: Homo sapiens
Source: Enrichr library LINCS L1000 Chem Pert
Set type: genes differentially expressed after treatment with a drug or compound
Resource: https://clue.io/

Up-regulated or higher (105):
FSCN1, SLC30A10, CCKBR, SLC14A2, KLHL35, RITA1, NREP, UBE2C, CZIB, CYP2W1, EDRF1, AKAP8L, PLSCR2, POLD4, CCL25, DMWD, UBE3B, ZNF586, MAPKAPK5-AS1, GDI2, ATP2B2, CFAP410, ERLIN1, JUN, GID8,
CXCL11, RBM15B, ASRGL1, CHST5, ACTN2, PRX, FNBP1, HSD17B11, HNRNPH2, ATG4B, PHGDH, RFPL2, DICER1, RPA2, SIRT3, OTOF, FCAR, C5, ATP11B, FGA, OSER1, RIMS2, GRID2, CRTAP, MNAT1,
BBLN, C2CD5, GADD45A, FRS3, HSP90B1, EPAS1, BSPRY, PLS1, RREB1, REEP4, CEP104, EPOR, CYP51A1, CASP8, SOX11, TPM1, EML3, PTK2B, CAPRIN1, RPL18, AKAP9, NPEPL1, CDHR1, SMARCD2, SLC29A1,
PTMA, SLC38A6, PAGR1, PPP1R14B, CNGB3, PLXNA1, CORIN, ZWINT, ACP1, TAOK2, MELK, GNG12, GYG1, PKLR, RPA1, DVL1, IGHM, CHML, ENSA, CCNC, CCDC144A, AURKA, DTL, IRS4, CNTN1,
CDH3, RFX1, MARS1, HSPH1, EPN2

Down-regulated or lower (46):
ACSBG1, ADA, ADAMTS7, ADCK2, ADM, AKR1C1, ALG6, AMDHD2, AP1M2, ARID5B, ATP2B1, BABAM2, BAHCC1, CALU, CARMIL1, CDC25B, CHD8, CIB2, CIDEB, COL2A1, CYP2C9, DDX3X, DNAH6, DPP3, EIF5A,
ELOC, FBXO5, FOXG1, FOXM1, GABRG2, HADHA, HLA-DMB, ID4, KCNJ16, MAPKAPK2, MYO10, NR1H2, NUS1P3, PRKAR1B, PSMD9, RECK, SH3BP5, SPAG7, TP53BP1, ZNF148, ZNF821
